Organism: Mus musculus
Source: Enrichr library Gene Perturbations from GEO
Set type: genes differentially expressed after knockdown, knockout, mutation or overexpression of the named gene
Resource: http://www.ncbi.nlm.nih.gov/geo/

Up-regulated or higher (245):
Selenbp1, Zfp52, Hlf, Wdfy1, Chchd1, Rprl3, Hagh, Atp5me, Or5w19, 2310002L09Rik, Snora61, Siral2, Hmgcl, Pofut4, Elovl7, Ccdc121rt3, Cd274, Gp1ba, Gpr137b, Pts, Gin1, Ndufs6, Snord118, Rs5-8s1, Mir99a,
Retnla, Fahd2a, G530011O06Rik, Gmpr, Rnu1b6, Tcap, Ndufs5, Mgst3, Phf11a, Rpl13a, Slc22a12, Dctd, Gdap10, Hemk1, Rhobtb1, Rmrp, Coxfa4, Snora3, Snora24, Gm10400, Flot1, Rplp1, Nudt6, Snora30, Scarna17,
Rprl1, Rny1, Tusc1, Snhg17, Mpst, Fam81a, Vmn2r112, Plppr4, Epn3, Micos10, Ephb1, Hfe, Dym, Ublcp1, H2bc14, Rbl2, Rrm2b, Rrad, Tmem70, Zfp947, Nherf4, Opn4, Cdhr2, Il15, Inpp1,
Per3, Eif4a2, Dbp, Trmt10c, Gm4884, Grm2, Rnu12, Mief2, Efemp1, Tmem256, Mirlet7c-1, Bola3, Snord14d, Tmem37, Krt8, Cox6b2, Ccl5, Adhfe1, Dnajc15, C1qtnf2, Snord53, Nrp, Or10a49, Mir375, 9130008F23Rik,
Snora23, Ndufa1, Ubl5b, Sec61g, Pttg1, Snapc3, Gltpd2, Nrn1, Aox1, Snora2b, Cdc37, H4c8, Rps29, Nnt, Tusc3, Mrpl22, Atp6v1g1, Sh2d4a, Fos, F2rl1, Tab1, Tgtp1, Mylk3, Or6z6, 1700049L16Rik,
Ttn, Cacng6, Rhobtb3, Inmt, Semp2l2b, Snord85, Ifnab, Mir15a, Mccc1, Snord15b, Iigp1b, A930018M24Rik, Mri1, Mc1r, Or52ab7, Mlf1, Psg27, Fbxo44, Mrps21, Ndrg4, Stmn1, Ubl5, Hyi, Scn4b, BC028528,
Snord68, Mid1ip1, Mir505, Chrne, Acyp2, Lonrf1, Selenoh, Gbp2, Atp5mj, Atg4c, Tbca, Fgf14, Fgf2, Art1, Bbs7, Esrp2, Clmb, Echdc2, A530040E14Rik, Extl1, Erlec1, Fbxo32, Mrps31, Bod1, Snord35b,
Rps27rt, Snora74a, H2ac1, Gbp4, Hddc2, Cfap61, B3gnt3, 2610524H06Rik, Gbp3, Gnao1, Spa17, Mrps18c, Mrps9, Uqcr10, Slc40a1, Snord47, Enpp5, Gm16497, Ccl21f, Dcpp3, Snord32a, Akr1e1, Cyp2d10, Selenos, Lsm4,
Arc, AW112010, Vaultrc5, Rsph1, Pik3ip1, Pde1c, Prnd, Rprl2, Txnip, Snora33, D630028G08Rik, Gm10638, Snord33, Snrpe, Snora44, Wdr83, Megf9, Gm4841, Ctse, Pm20d1, Oxct2a, Clnk, Hebp2, Igkv4-55, Rnu2-10,
Cilp2, Mrps34, Ppt1, Ifnl3, Hebp1, Zbtb5, Snord87, Ndufa5, Gm1549, Ddx59, 4930563E22Rik, Erbb4, Amph, Cacna1g, Cenpf, Fis1, Ier3, Mir670, Atp5mg, Crnde

Down-regulated or lower (355):
3110040M04Rik, 3830403N18Rik, 4930503L19Rik, A530064D06RIK, Abca1, Ace2, Adamts1, Adamts9, Adap2, Adgrd1, Adgrg1, Adra1a, Ahsg, AI747448, AK129341, Alas1, Alas2, Alg12, Alox5, Alpl, Ankrd49, Apobec3, Apod, Arhgef19, Arl8a,
Arpc5, Atp2b4, Axl, B3galt2, B3galt6, B3glct, BC022713, BC094916, Bcl6, Bivm, Bmal1, Bmpr1a, C1qb, C3, C4a, C4b, Cacna1s, Capza1, Casp4, Cbx7, Ccdc85a, Ccl11, Ccl9, Ccnjl, Ccr1,
Cd163, Cd24a, Cd300ld, Cd33, Cd38, Cd55, Cdkn1a, Ceacam1, Cenpq, Ciapin1, Cldn24, Clec4d, Clock, Col6a3, Cops8, Creb3l1, Csf2rb, Csf3r, Csrp1, Scp2, Ctss, Cubn, Cxcl13, Cxcr2, Cyb5r3,
Cyp1a1, Cyp2d22, Cyria, Dct, Ddhd1, Ddr1, Depp1, Dimt1, Diras2, Dynlt1a, Edn3, Efhd1, Egfr, Eif2ak2, Ell2, Elmod3, Emb, Entpd4, Errfi1, Fabp7, Fah, Fam124b, Fcgr1, Fcgr4, Fcrl2,
Fetub, Fgf11, Fgf18, Fgf6, Fkbp5, Fpr1, Frzb, Fstl4, Gabra1, Gal3st2, Gal3st2c, Galnt7, Gbp11, Gbp6, Gfpt2, Gm14403, Gm3579, Gm4924, Gpd1, Gpm6a, Gpr63, Gpr75, Gpx3, Gramd1b, Grk3,
Gtpbp8, Gypa, H2-Q6, H2-T24, Hcn4, Hecw2, Hsd17b7, Ifi203, Ifi205, Ifi211, Ifi27l2a, Ifi44, Ifit1, Ift46, Ighv1-26, Igkj1, Igkv1-117, Igsf6, IL1F9, Il1r2, Inpp5j, Irf7, Isg20, Kcna5, Kcnmb1,
Kcnq4, Kif2a, Klhdc8a, Klk1b16, Lancl1, Lcn2, Lgals3bp, Lgi3, Lgr6, Lnx2, Lrat, Lrmda, Lrrc1, Ly96, Lynx1, Lypd2, Lyst, Maff, Mamld1, Man2a1, Manea, Manf, Map3k6, Gck, Marchf1,
Mcm6, Mcpt4, Mgat4a, Mgat5, Mir143, Mir223, Mir27b, Mlh1, Mmp3, Mmp8, Mmut, Mocs1, Mpeg1, Mr1, Ms4a4a, Ms4a6b, Ms4a6c, Ms4a6d, Ncs1, Nedd9, Neto2, Nipal3, Nmnat1, Npas2, Nppa,
Nt5e, Oas2, Oasl2, Ocel1, Ogdhl, Olfml2b, Or2y1g, Or51a7, Osmr, P2ry10b, Pdgfd, Pdlim3, Phlda3, Phyhip, Pi15, Pi16, Pign, Pirb, Pkp4, Pla2g7, Plac9, Pld4, Plekho1, Plvap, Plxna2,
Pmepa1, Pnpt1, Ppara, Ppip5k2, Ppp1r11, Ppp2r5d, Praf2, Prkn, Prss55, Prxl2a, Ptgds, Pgf, Ptk2b, Ptn, Purg, Rab2b, Rab6b, Rabl2, Rassf2, Relt, Resf1, Ret, Retnlg, Rftn1, Rfxank,
Rgs7, Rhobtb2, Rhoj, Rigi, Rnf123, Rnf144b, Rnft1, Rnpep, Rtn4rl1, S100a8, S100a9, Samd9l, Scd1, Scd4, Sdc2, Sdf2l1, Sell, Sema5a, Sema7a, Serpina3n, Sfrp1, Sh3bp5, Sh3pxd2b, Shisa4, Siglec1,
Sike1, Slc15a2, Slc17a7, Slc1a4, Slc22a3, Gda, Slc25a37, Slc2a1, Slc31a2, Slc38a4, Slc39a14, Slc41a2, Slc4a1, Slc5a3, Slc60a2-ps2, Slfn1, Slfn4, Smarcd1, Snap91, Snca, Srpx, St3gal3, St8sia4, Stat2, Stc1,
Stc2, Stxbp4, Sun3, Tcirg1, Tctn3, Tent5c, Tfrc, Them6, Thumpd3, Tlcd1, Tlr7, Tlr8, Tmco2, Tmem114, Tmem184c, Tmem254, Tmem260, Tmprss13, Tppp3, Trabd2b, Trf, Trim13, Trim30d, Trp53i11, Ttc38,
Twf1, Ube2l6, Ulk3, Unc119b, Upk3b, Upp1, Uprt, Urb2, Usp1, Usp40, Utp18, Vamp7, Vsig4, Vwa3a, Wfdc17, Xlr4c, Zbtb16, Zbtb35, Zdhhc2, Zdhhc21, Zfand2a, Zfp600, Zfp619, Zfp74, Zfp759,
Zfp81, Zfp868, Zfp931, Zfp946, Zfp975

Gene list: Gata4 ablation S105 phosphorylation site mouse GSE30314 sample 837
Study: GSE30314
